Experiment: NANOG KD HUMAN GSE34904 CREEDSID GENE 1349 DOWN
Species: Homo sapiens
Database: ChEA3 benchmark signatures
Content: genes that go down after a single transcription factor is knocked out, knocked down or overexpressed (GEO study)

Genes (309):
SSB, HMMR, TUFM, MDH2, MT1X, IFITM1, EIF3L, LGALS1, FOXN3, RPL11, CCT8, LITAF, THY1, HJURP, ATP5PD, DPYSL3, ATP5F1D, ZFP42, RAB20, UGP2, EIF4H, PIM2, H1-0, ZMAT3, HSP90B1,
SLC2A1, RNA28S5, SIRT1, CCN1, SUCLA2, EIF3F, HSD17B12, BNIP3, ARPC3, CAVIN1, PPP1CC, SYT4, WDR75, PPA1, CGNL1, KCNK12, TENT5B, CAP1, PLAAT3, EIF3E, PRODH, SOX4, PIM1, XPO1, BAMBI,
ENO2, LRRC74BNL, POLR2H, STC1, FBL, DNMT3B, GPX4, EIF5A, EBNA1BP2, SLC16A3, GTPBP4, TKT, CKS2, CAMLG, SALL2, CAPZA2, HCFC1R1, GNL2, PCNP, ATP6V1G1, FLNB, UCA1, DARS1, USP9X, SMS,
RPS24, EEF1A2, ZFAND5, NANOG, AASS, IDH3B, RPL17, COX5B, EEF2, SINHCAF, GYG1, APP, TPI1, IFITM3, MATR3, RNU6-1, RAI14, RAB10, MYL12A, ZNF581, CXADR, PKM, CEBPZ, CD24, MAD2L2,
TARS1, SND1, PLS3, PDHB, NUP93, ALDOA, ZNF770, IMPDH2, PHC1, RPS4Y1, MDH1, UBC, COX7C, TFRC, MT1H, FLVCR1-DT, F2R, RPS15, RALA, PRDX4, PARP1, CKAP5, CHCHD2, COL1A1, RPL5,
PGM1, COBL, UBE2C, JADE1, RPL19, ESYT2, JARID2, TERF1, HSP90AA1, ACTA1, ARCN1, RRAS2, YWHAZ, DDT, RPL15, MT1E, SEPHS1, NDUFS5, NCOA4, DBNDD2, CORO2A, ITGB1, RAB2B, TBCA, CSTB,
HSD17B4, PTBP3, TMEM158, YWHAH, RHOA, DKC1, MT1F, KDM5B, ZNF674, KHDRBS1, P3H2, FRAT2, RPRD1A, PXDN, PGAM1, RPL10A, ASH2L, EIF4B, NET1, LSM7, PTTG1, DHX15, MIF, POLR1D, COX7A2,
RPL13AP20, TMEM256, CHSY1, RPL24, BTG1, LIN28A, HK1, RPS17, RPL6, RBPMS2, SERPINE2, RAB17, RPL12, RPS18, LDHA, ATP6V1A, RPL13AP3, H3-3B, RAB5A, PDLIM1, ATP5F1B, DUSP19, DPPA4, PABPC1, ITPK1-AS1,
POU5F1, ENTREP1, CCNG1, MYC, EIF4A2, RPL22, COX7A2L, TUBB2B, NPC2, QARS, TOMM20, SDHB, METTL3, COX17, COX5A, IFITM2, RPL32, SEMA6A, IGFBP2, PSMA5, SEC61G, CYBA, MT1G, MRPS30, VASH2,
S100A10, COL6A1, MT2A, METAP2, HSPD1, GJA1, IARS2, GSTP1, PTAR1, ZNF549, LDB2, ATP5F1A, SMARCA4, BMS1P1, TYMSOS, RPS21, USO1, RPL18, SET, ALDOC, MAGT1, PGK1, CNMD, ARF4, COX6C,
DDX21, WBP2, MT1A, GAL, RPL26, LTA4H, CDK7, EIF2A, RASL11B, RNA18S5, APOE, ALKBH5, RPL21, SLC44A1, EZR, HSP90AB1, TMSB4X, TALDO1, FEZ2, CHCHD10, RPS28, PJA2, PAK1, YWHAQ, ACTG1,
AKIRIN2, WDFY1, OSBPL10, MYL12B, VDAC1, COXFA4, AURKA, CYC1, ELP2, LY6E, RPS5, GRPR, DDX18, DNAJB6, RPS14, CDC20, FAU, RAB7A, TUBB2A, CISD1, UCKL1, BHLHE40, PRDX6, MTA3, SSR4,
RAD23A, RHEB, EGR1, VGF, EBPL, ATIC, CKB, PCBP1, HEY2
